MCF7 ENTACAPONE 10UM 24H
Homo sapiens, Enrichr library Sciplex Drug Perturbation Signatures 2025

Set type: genes differentially expressed after treatment with a drug or compound
Resource: https://jaspar.elixir.no/

Up-regulated or higher (500):
ABHD12, ACTN4, ACTR2, ADAM15, ADAR, ADGRG6, ADGRV1, ADNP, AGAP3, AHCTF1, AHNAK, AIG1, AK1, AKAP10, ANKRD17, AP3D1, APPBP2, AREG, ARHGAP12, ARID2, ARID5B, ARL15, ARPC2, ARTN, ASAP2,
ATAD1, ATG7, ATP2B1, ATP5MC2, ATP9A, ATXN7L1, AURKA, B4GALT1, BARD1, BASP1, BAZ1A, BAZ1B, BCAS1, BICD1, BIRC6, BMP7, BRD4, BRI3BP, BRIP1, BSG, BTBD7, CA12, CACUL1, CALR, CAMK1D,
CASK, CBFA2T2, CCDC12, CCDC125, CCT3, CCT5, CCZ1B, CD151, CD63, CDH18, CDK13, CDK17, CDK5RAP2, CDV3, CEP350, CHD1, CHST15, CLDN4, CLIC4, CLSTN1, CLTC, COBLL1, COL18A1, COL4A5, COMMD10,
COP1, COPB2, COX4I1, COX7C, COXFA4, CPSF3, CPT1A, CRADD, CREBBP, CRY1, CSDE1, CST3, CTCF, CTNND1, CTNND2, CTSB, CTSD, CXXC5, CYB561, CYP20A1, DAAM1, DBF4, DCDC2, DEK, DEPDC5,
DICER1, DLC1, DNAJC10, DOP1B, DPH6, DPP7, DSCAM, DSPP, DST, DSTN, ECE1, EEF1A1, EIF2AK2, EIF3E, EIF4B, ELAPOR1, ELOVL6, EMB, EMP2, ENO1, ENOSF1, ENSA, EPCAM, EPHA4, EPRS1,
ERBB3, ERBIN, ERC2, ERCC1, ERP44, ETF1, EVL, EXOC4, FAF2, FAM168A, FANK1, FBXO34, FKBP4, FLNA, FLNB, FN1, FOXA1, FOXK2, FOXO3, FRAS1, FTH1, GAK, GART, GATAD2B, GCLC,
GFRA1, GINM1, GINS1, GLB1, GLG1, GLRA3, GNB1, GOLGB1, GPRC5A, GREB1, GREB1L, GSK3B, GSPT1, H2AZ2, H3-3B, HACD2, HDAC9, HDLBP, HEATR6, HELZ, HERC1, HIF1A, HIVEP3, HLA-E, HM13,
HNRNPA2B1, HNRNPR, HNRNPUL1, HOOK2, HS2ST1, HSP90AB1, HSP90B1, HSPA5, HSPA9, HUWE1, IER2, IFI27, IFI6, IGF1R, ITPRID2, JAK2, KAT6A, KAT6B, KDELR1, KDM1A, KDM5B, KLHL12, KMT5B, KPNA1, KPNA4,
KPNB1, KRTAP11-1, LAMP1, LARP1, LARP4B, LCOR, LGALS3, LGALS8, LMBR1, LNPEP, LOC102724023, LRP10, LRP1B, LRPAP1, LRRFIP1, LY6E, MAP2K2, MAP3K1, MAPKAP1, MARCKS, MAST4, MBNL1, MBOAT7, MCC, MDGA2,
MDK, MED12, MED13L, METTL16, MGLL, MIA3, MICU2, MKI67, MORF4L2, MPP2, MREG, MRPL13, MRTFA, MSH3, MUSK, MYBL2, MYH9, MYO1E, NAV1, NBPF11, NCAM2, NCKAP5, NCOA1, NCOA2, NCOA7,
NCOR2, NDUFS8, NECAB1, NELFCD, NFIB, NLN, NOS1AP, NR3C1, NRG3, NRIP1, NSD1, NSMCE2, NUAK1, NUFIP2, NUP107, NUP153, PA2G4, PABPC1, PAPSS2, PARD6B, PARN, PAWR, PCYOX1, PDE8A, PDIA6,
PDZRN3, PERP, PFKFB3, PFKL, PGR, PHC3, PHF3, PHPT1, PICALM, PLA2G12A, PLEC, PLEKHA7, PLK2, PMEPA1, PMPCA, PODXL, POU2F1, PPA2, PPM1A, PPP3CA, PRDX4, PRKD2, PRKG1, PRKRIP1, PROC,
PRPF40A, PRR11, PRR14L, PRRC2A, PRRC2B, PSEN1, PSMB5, PSMD14, PSMD4, PTBP1, PTPRE, PTPRF, PTPRK, PTTG1IP, QRICH1, R3HCC1L, R3HDM2, RAB10, RAB3D, RAD23B, RANBP9, RAP1B, RBL1, RBM39, RCOR1,
RDX, RHBDD1, RHPN2, RIC1, RNASE3, RNF114, RNF149, RNF168, ROBO1, ROCK2, RPL10A, RPL11, RPL13A, RPL15, RPL18, RPL23, RPL28, RPL29, RPL30, RPL34, RPL36A, RPL37A, RPLP0, RPLP1, RPLP2,
RPS11, RPS12, RPS13, RPS15, RPS17, RPS2, RPS20, RPS23, RPS27, RPS27A, RPS29, RPS3, RPS4X, RPS5, RPS6KA3, RPS7, RPS8, RRBP1, RUNX1, SACK1B, SAFB, SCAF8, SCAMP2, SCD, SCRN1,
SDC1, SEC23IP, SEC24A, SEC62, SEC63, SEMA3C, SENP5, SENP6, SEPTIN6, SEPTIN9, SERINC5, SERPINA3, SET, SETBP1, SEZ6L2, SFMBT2, SGCG, SGMS1, SH3D19, SH3GL1, SHROOM3, SINHCAF, SKP1, SLC10A7, SLC1A5,
SLC25A1, SLC25A21, SLC25A25, SLC26A2, SLC35F6, SLC6A14, SLC7A1, SLC7A6, SLCO3A1, SOX4, SPATS2, SPTBN1, SPTSSB, SQSTM1, SREBF2, SRRM2, SSBP2, ST3GAL5, STARD10, STC1, SULT2B1, SUPV3L1, SUSD6, SVIL, SYNE2,
SYNPO2, TADA3, TAF15, TAPBP, TASP1, TAX1BP1, TBC1D5, TBC1D9B, TCFL5, TENM1, TENT4B, TFF3, TFRC, THEM4, THRAP3, THSD4, TM9SF3, TMBIM6, TMEM116, TMEM117, TMEM120B, TMEM150C, TMEM165, TMEM248, TMF1,
TMOD3, TNPO3, TNRC18, TOR1AIP1, TPM4, TRAPPC9, TRIM37, TRIM4, TRIOBP, TRIR, TRPC4AP, TSC22D1, TSPAN12, TTC28, TTC3, TUFT1, TXNIP, TXNRD1, UBE2B, UBE2D2, UBE2N, UBR4, UBTD2, UBXN4, USP48,
USP7, USP9X, UTP18, VCL, VMP1, VPS53, WAC, WASHC4, WDHD1, WDR73, WDR89, WWP1, WWP2, WWTR1, XRCC5, YWHAE, YWHAZ, ZKSCAN1, ZMIZ1, ZMYND8, ZNF251, ZNF704, ZNF83, ZRANB1, ZZEF1

Down-regulated or lower (498):
KIF3B, SLMAP, SLC25A39, TULP4, TMEM167A, LARS1, STARD13, IGFBP4, LRP6, MYH14, ACTN1, ATP6V1A, RPL12, ZMYND11, EEF1A2, MTFMT, NUDC, B3GALNT2, MALRD1, ARFGEF2, DLGAP4, SLF2, DNAAF9, PACS1, SLC9A2,
NUDCD1, NAA35, CEP83, AUH, DPP9, FGD4, FHIP2A, AFTPH, NOC2L, MAVS, ZMYM2, TFF1, MYL6, CYP1B1, TMEM64, EXOC2, UBN1, RRP36, TSPAN14, POM121C, NDC1, DCAF10, PRKAR1B, XPR1, ATP6V0D1,
HS6ST3, SOS2, CRACD, BLTP2, AKAP13, ASH1L, NINL, SMPD4, MYCBP2, SHANK2, RNGTT, DOCK1, LSG1, IGSF1, MAP4K4, ARHGEF9, LLGL2, CD44, NFE2L2, KLHL36, TRRAP, UBE3C, SRPK2, MICU1, MYO16,
VOPP1, DOCK8, USP8, CHCHD2, COX6C, ZNF33A, KLHL8, GPC6, TMTC2, TMCC1, TOGARAM1, PCGF6, PIAS1, ATP1B3, HERC4, BCAS3, AKIRIN1, ZC3HAV1, AKAP11, ATOSA, RABGAP1, TUSC3, RBBP4, GALK2, LOC112694756,
UBB, TRAPPC8, GPALPP1, PLCB1, SLC25A29, CCT7, ZDHHC20, ATXN3, CARMIL1, SAMD11, UACA, ITGAV, MLLT10, MIS18BP1, RPL23A, INF2, MTSS1, PRDM4, RBM15, POLR1B, SIDT1, FTSJ3, DDX42, WDR12, SAP30BP,
UBAP2L, MECOM, SFXN2, ATXN2, CYBA, TOX4, RASSF8, SLC39A9, ZNF566, MBTD1, NOTCH2, IER3, SBNO1, SMYD3, ZNF782, GPD2, FAM120C, TMEM164, NUP58, PSMC5, RMND1, SON, SHTN1, TNPO2, TPD52L1,
ENPEP, FZR1, DNMBP, INTS15, PRELID1, FIGN, FANCI, RAD51B, GNGT1, PHF21A, SYNRG, TUBB4B, N4BP2L2, LARGE1, APBB2, USP47, HID1, EIF2AK1, SIK2, NUP210L, H2AC6, SLC37A4, NPLOC4, PLOD3, HECTD4,
CENPF, UIMC1, STRBP, RNF169, RPN1, APRT, NHSL1, ITFG1, COPE, ANK3, GALNT2, CBX4, PARP2, GON4L, GATAD1, PIP4K2A, ST3GAL1, SLC39A6, RPS6KC1, CLCN7, HECTD1, RUFY1, XPNPEP3, XBP1, CDK19,
CFAP36, SLC25A12, TUBD1, PFKP, SBDS, LRRFIP2, SDK1, UBE4B, ABCA5, GNAS, YLPM1, ARHGAP11B, ABCC5, SETDB1, KRT18, ZBTB11, CORO1C, TRPS1, ESR1, FAF1, TOM1L2, KCNMA1, DNAJC6, MKLN1, BAIAP2,
PTEN, ATXN7, INTS7, PRXL2A, KIF22, PPDPF, ERBB4, WDR70, SERGEF, ARID1B, TLK2, PCBP3, PPP1R12A, TMEM179B, PPRC1, SPATS2L, OSBPL10, TENM3, GOLGA4, USP32, PDCD7, LOXL1, CCDC88C, NIN, BANP,
PRKCA, STC2, ELOF1, HLTF, COX6A1, PPP2R5E, MARVELD3, MAML3, KRT19, SPNS1, SAMD4A, NFIA, CHD9, RHOBTB3, BRD1, ADIPOR2, DBF4B, PLXDC2, RPS14, FGGY, MAP3K5, LRMDA, KRT8, XRCC6, PKIB,
ACAP2, PPP1CA, POLR1A, TRIO, NTN1, ZNF592, ERCC6L2, GLYR1, FBXW4, SERPINA2, RAB6A, ERICH1, NCOA3, CELF1, CPSF1, NBAS, GNAQ, EIF4G3, DOCK7, SCCPDH, RAB7A, SYNJ2BP, MARCHF5, SMAD3, PDXK,
KIF13A, CSTPP1, ARHGAP26, KMT2A, FBXO11, PAN3, SLC25A24, WDSUB1, SMC1A, MRPS34, PPP4R1, PIGQ, RASGRP1, DGKH, RNF213, SUMF1, LPP, INIP, BZW2, EIF5B, KDM2A, DDTL, CPLANE1, RSBN1L, RPL6,
TCF12, RAB22A, TTC19, CLSTN2, TANC2, PNISR, LNX1, RNF111, PRMT2, WIPI2, SPIDR, CDR2, VTI1A, NT5DC1, CYRIB, FYCO1, PUM1, BRD10, ABCC3, FBXL17, PRIM2, KIF4A, NDUFS4, LMNB2, TBL1X,
DCPH1, RORA, NPNT, MGAT5, FRYL, LMAN2L, NUMB, SYTL2, WWOX, KIF18A, ZFHX3, CRYBG1, RMP64, UBAP2, CCDC142, UBE3D, SCUBE2, LEO1, SLC24A3, ASXL1, ZBTB7A, HIVEP2, LGALS12, IGFBP5, POGZ,
GNA14, WWC1, NDUFS1, ZFP36L1, PPM1H, MED12L, DENND4C, SUCLG1, FBP1, WDPCP, HARS1, GPR137, CAPRIN1, PTGES2, TRERF1, TUBB, FUS, PKM, NSD2, HIPK2, SPOP, CDC42SE2, DIS3L, ACACA, PTK2,
PCDHB16, ABHD3, HMGN1, URI1, JUP, QKI, PPM1E, GK5, ARGLU1, RPL7L1, SUPT20H, PHACTR2, BICDL1, ZC3H14, LDHA, ABCF2, CCNI, HAGH, ASCC3, PITPNC1, RARA, PAPOLA, EIF3G, INTS6, CCSER1,
HEXA, BCAS4, GRHL2, MBTPS1, RALGPS2, SMC4, GMPS, POLK, INPP4A, MDM2, PDS5A, EVPL, PBX1, DCAF7, EPS8, NFAT5, SAMD12, TKT, DNAJB1, C2CD5, NEDD8, ECT2, SRBD1, DTNA, CMTM6,
S100A11, ALKBH5, GSE1, CKAP2, SEPHS1, RPS19, XPO6, ACTR6, SIGIRR, PDGFA, ELP2, AGFG1, ARHGAP32, GRN, TMEM230, SRMS, DZIP3, PARD3, LDLRAD4, LITAF, XXYLT1, RAB8A, DOCK4, GAPDH, SIPA1L1,
ABCC1, STOX2, DDX6, UBE2O, MTCL2, HMGCR, SNRNP40, NAP1L1, TUBGCP4, CHFR, ADAMTS19, VGLL4, ABCB9, ING5, NPAS3, MAP4K3, CDK8, RPTOR, PHB2, WDR4, NR6A1, FRMD5, PRKCE
